Organism: Homo sapiens
Source: Harmonizome dataset LINCS L1000 CMAP Signatures of Differentially Expressed Genes for Small Molecules
Set type: small molecule perturbation
Association: gene-small molecule associations by differential expression of gene following small molecule perturbation
Measurement: gene expression by L1000 assay

Increased expression (108):
NQO2 SLC39A6 PLAGL1 PRAME AIF1 RGCC WWTR1 MYO1B UCHL1 TFPI2 THBS2 IDO1 ADRB2 FHL1 TUSC3 SLC39A8 HIP1 COL3A1 PSMB9 IGF1 GPC4 BCHE GOLM1 RELN NEBL
ASNS EIF5A TPD52L1 WFDC2 ALOX5AP CTTN HSD17B4 STEAP1 ITM2A TOM1L1 AK4 IFT57 MAOA MET MEF2C BTN3A2 ISG15 CHRDL1 SEL1L3 CD47 NTS SERPINE2 THBS4 CUX1 IFITM3
VWA5A SLC4A4 PRKCZ FLNA LOC100505650 NMU MOXD1 GALNT11 FAS CYCS VIM FOSB CILP UGP2 MXRA7 HLA-G CDH6 FOLR1 PYCARD CLEC2B LAGE3 ASPN TSPAN13 BPHL COLEC12
GRIA2 MPDZ MAB21L2 KCNMA1 PRKCB APLP2 ADA PRKACB FAM50A ATP2B1 TMEM47 1060P11.3 SLC1A1 GMDS GALNT12 IFITM1 SPATA20 TNNC1 ALDH5A1 SRPX MXRA5 CERS6 PTGS1 ZSCAN18 WIF1
GPX3 RRAGD AGR2 EID1 IGFBP2 HLA-C BCL11A GLB1L2

Decreased expression (135):
ADO, AHNAK, AHR, AKAP1, ASCL1, AURKA, AUTS2, BAMBI, BASP1, BCL10, BLCAP, BTG1, BTG2, CAMK2N1, CCNF, CCR7, CDC42EP4, CDCA4, CDKN1B, CEBPB, CHIC2, COL15A1, COL1A1, DDIT4, DEPP1,
DHRS2, DKK1, DNAJB1, DUSP1, DUSP7, EFNA1, ENC1, ETS2, FASTKD5, FN1, FOXO1, GABPB1, GATA2, GGNBP2, GSPT2, HERPUD1, HES1, HNMT, HSPA2, HSPA6, ID1, ID2, ID3, IDI1, IER2,
IER3, IER5, IGHM, IGKV1-5, IGKV4-1, IRS2, ISG20L2, KAZN, KIF5B, KLHL21, KLK10, KLK5, KLK6, KRT14, KRT17, KRT23, KRT6B, KRT7, LDLR, MAFB, MAFF, MARCKS, MAT2A, MCL1, MED1,
MTSS1, MYC, NET1, NFIL3, NFKBIA, NGDN, NR2F6, NRIP1, NUFIP1, NUP50, NUP62, NXT1, OPN3, PEG10, PFKFB3, PHLDA1, PLK1, RELB, RIN2, RPP38, RRS1, RUNX3, S100A7, S100A9, SAP30,
SCEL, SERPINB5, SERTAD2, SINHCAF, SLC19A2, SLC30A1, SLC7A1, SLPI, SMAD7, SNAI2, SNAP25, SOX9, SPEN, SQLE, SYNE3, TACSTD2, TBP, TBX3, TENT5A, TFAP2A, TFAP2C, TGIF1, TIPARP, TM4SF1, TOB1,
TOB2, UMPS, VEGFA, WEE1, XBP1, YTHDF1, ZFP36L2, ZMIZ1, ZNF217, ZNF22

Gene list: BRD-K79090631_CGP-60474_SKBR3_3_h_3.33_um
